# CRCGN017_MCF10A.TP53.M_24H:G19

Organism: Homo sapiens
Source: Harmonizome dataset Carcinogenome Chemical Perturbation Carcinogenicity Signatures
Set type: small molecule perturbation
Association: gene-small molecule perturbation associations by differential expression of gene following small molecule perturbation
Measurement: gene expression by L1000 assay

methylene chloride 98.8 um perturbation at 24 h in MCF10A.TP53.M (Carcinogenome)

Increased expression (22):
SLC37A4, KIF5C, FGFR4, CCNF, LGMN, RPS6KA1, CLNS1A, ARID5B, TBX2, VIL1, MORF4L1, OLFML2B, AAMDC, SYNGR3, CNRIP1, ZNF451, DDC, ARSL, CALML4, N4BP2L1, MORC3, TRAPPC4

Decreased expression (25):
GDF15, HMG20B, TXNDC9, CNDP2, CRK, POLR2I, TENT4A, C2CD5, SGTA, UBE2Q1, CHST10, UNKL, CANT1, ZCCHC2, EMC3, TBCB, TLE5, KLF13, IMP4, CDC34, TBC1D8, CITED1, SLC16A6, MZT2A, SQSTM1
